5230742-862
Homo sapiens, Harmonizome dataset CMAP Signatures of Differentially Expressed Genes for Small Molecules

Set type: small molecule perturbation
Association: gene-small molecule associations by differential expression of gene following small molecule perturbation
Measurement: gene expression by microarray

Increased expression (100):
AASS, ACRV1, AHCYL2, AP4E1, ATOSB, ATP9B, B9D1, BAK1, BTBD7, C22orf46P, CACFD1, CACNA1D, CACYBP, CASZ1, CFAP44, CNOT3, CRELD1, CRTC1, CSNK1G1, CSRP2, CTNS, CYLC1, CYP1A1, CYP1A2, CYP1B1,
CYP2R1, DOC2A, DYNC2H1, EDRF1, FHL1, FLJ42627, FLT3LG, FLT4, FNDC3A, GAB1, GOSR2, GRM8, HK2, HMOX1, IDS, IFT38, IKZF1, IPO8, KCNG1, KLF9, KLHL24, KREMEN2, LHX1, MAP4K5, MAP9,
MBD1, MDM2, METTL16, MMRN2, MTARC2, MTSS1, MUC6, MYH4, NENF, NF2, NNAT, NR2C1, OSMR, PCDHB3, PDE12, PDLIM5, PIN4, PKD1L1-AS1, PKD2L2, POMT2, PRDM2, PRKAR1B, PVT1, RANBP1, RARRES2,
RPL7, RRP1B, RTN2, SAMD9, SGCD, SGSM3, SLC12A8, SLC43A1, STK3, TBC1D5, TMC5, TMEFF1, TPMT, TTLL5, UGT2B15, VPS13D, VPS53, WDFY3, WDR55, ZFYVE9, ZNF44, ZNF440, ZNF573, ZNF783, ZSCAN32

Decreased expression (96):
ECI1, CDKL3, TMEM62, NETO2, ETAA1, CPSF7, LINS1, CTNNBIP1, EIF3L, BMP4, HIRA, RNF170, RABGEF1, RNF113A, EGR3, GFOD1, ARHGEF17, SDC3, FBXO22, ATG2A, LRRC49, SMCO4, GMEB1, TCIRG1, DUSP22,
SREK1IP1, LRIG1, POLA2, ZNRD2, STEEP1, XPNPEP3, PLCB3, SLC25A24, TRAF2, DNAL4, DEPDC1, RBM14, CRLF1, KRT86, VKORC1, HACD1, HOXC11, FAAH, TGFB3, RHPN1-AS1, PLEKHB1, UNC13B, CFD, STT3A, GAA,
LRP3, SMARCD3, RARS1, TUBA3C, WASHC5, TARP, FCHSD2, RASAL1, ARHGAP12, FKBP2, NUBPL, PLGRKT, TCEAL1, KIFAP3, ITGA5, CTPS1, KDM7A, VCPIP1, NUDT13, HGSNAT, PRR15L, MYL12A, ABCC4, P2RY2, BAHCC1,
TWF2, SP1, PGAP6, B4GALT2, PMCH, PSKH1, CLEC16A, NFKBIE, SLC26A6, GATA4, OSTF1, ZC3H3, ASB7, SREBF1, GGNBP2, CPPED1, MRNIP, SMARCD2, MYL12B, PIM2, C9orf40
